ABCC1
Homo sapiens, Harmonizome dataset LINCS L1000 CMAP CRISPR Knockout Consensus Signatures

ATP-binding cassette, sub-family C (CFTR/MRP), member 1. The protein encoded by this gene is a member of the superfamily of ATP-binding cassette (ABC) transporters. ABC proteins transport various molecules across extra-and intra-cellular membranes. ABC genes are divided into seven distinct subfamilies (ABC1, MDR/TAP, MRP, ALD, OABP, GCN20, White). This full transporter is a member of the MRP subfamily which is involved in multi-drug resistance. This protein functions as a multispecific organic anion transporter, with oxidized glutatione, cysteinyl leukotrienes, and activated aflatoxin B1 as substrates. This protein also transports glucuronides and sulfate conjugates of steroid hormones and bile salts. Alternatively spliced variants of this gene have been described but their full-length nature is unknown. [provided by RefSeq, Apr 2012] (NCBI Entrez Gene Database, 4363)

Link: https://ncbi.nlm.nih.gov/gene/4363
Set type: gene perturbation
Association: gene-gene associations by differential expression of gene A following perturbation of gene B
Measurement: gene expression by L1000 assay

Increased expression (250):
MAP7, DNAJC7, CLEC2B, MNAT1, PDIA3, LSM5, CXCL3, HSPA5, NFKBIE, CADM1, SDC2, RNASE1, LAPTM4B, AZIN1, PRTN3, PDIA6, ZNF586, KANK1, SLC26A2, SMURF2, ANXA6, GOLT1B, RNASE2, IGFBP2, PTHLH,
LMNB1, U2AF1, PCCB, PTBP3, HAL, HS2ST1, CXCL14, GABPB1, RIPK2, CDC42, ENPP1, PRPF4, RGS10, NDC1, KRT23, SCGB2A1, GAL, S100A9, WFDC1, SWAP70, CXADR, NPR3, APH1A, PCSK1N, RALA,
PSTPIP2, ETS1, CHEK1, PEG3, COMMD8, CLDN3, DNM1L, BSPRY, AZU1, ASCL1, CGRRF1, ENC1, PTEN, DLST, SGCB, FRS2, HIRA, GRB7, MYB, IFI27, BAMBI, FERMT1, GATAD2A, NPIPB3, MECOM,
FUT1, BBX, GTF2H4, GRB2, MYCN, NUP37, CALML3, PLEKHF2, BAX, RRP7A, RIGI, GUCY2C, NBN, STAB1, S100A8, ME2, MRPL19, WT1, PLCB3, NUCKS1, DLX5, RRM1, FKBP10, AP2B1, MCUR1,
SDF2L1, LYRM4, ATP8B4, COL2A1, CGA, GAPDH, RAD23B, RAPGEF5, GNA13, RPIA, DENND1B, SMAD5, MSX1, ABHD6, AHNAK, ANKHD1, ABCG1, PELI1, ZNF264, GPER1, RBM34, MRPL42, GJA1, HSPA8, RAB11FIP1,
PTPN11, RAB14, THBS1, CGGBP1, GPHN, CENPU, SUV39H1, CD69, CCL14, SFPQ, MCL1, GBE1, ANP32B, TMEM50B, CRELD2, TMX1, IPO7, TENT5C, IGF2BP2, SYNCRIP, BTG3, FOXA2, PSMD12, ESRP1, SHB,
HSPA2, REXO2, CHRM3, CA8, APOBEC3B, CDC42SE1, TXNL1, NCAPG, LGALSL, WIF1, IDE, KDM5A, TLK2, AHCY, NPM3, OLFML2A, ZC3H4, FNDC3B, NBPF10, PCDH9, CFLAR, LAMP5, HNRNPA0, POLE2, GOLIM4,
CALB2, PPA1, CDKN3, RASL11B, TP53BP1, SERPINB8, C21orf91, IBSP, AK2, EPYC, PPBP, UBR5, TIPIN, FGFR4, PRG2, OLFM1, GATC, FXR1, PDE4D, ABLIM1, MATN2, EAF2, CHFR, ZMYND8, ALCAM,
MED21, PRIM1, ZMYM2, TMEM158, NAPG, MBD2, ZW10, PLS3, IFT57, COG7, DDX1, NRCAM, THBD, IKBKE, IER3IP1, KPNA2, CSNK1A1, CENPE, PECR, TRH, GMFB, FAM107A, BOP1, MRPL13, PLAU,
PPFIBP1, PPT1, FABP5, SLC39A8, DCUN1D4, MRPL58, CEBPG, AMMECR1, CSRP3, DDC, MRPL11, SPIN1, ZNF721, GNS, CEP55, AMIGO2, HOMER3, NIT2, CHP1, LRRC37A3, ADAM28, ZNF10, DDHD2, SIRAL2, GSK3B

Decreased expression (249):
CXCR4 JCHAIN CHI3L1 AZGP1 MYBPC1 DSP LTF CFB CEACAM6 GPNMB PDZK1IP1 TGM2 ALOX5 C3 C1S ADI1 EGR2 COL14A1 ABAT DCN CSGALNACT1 SEMA3C GNAS ADO LEF1
KCNS3 CRISP3 LUM TCIM SLC1A1 NEFH CCL19 STK39 COL6A2 KRT19 TFF1 SFRP1 ADGRE5 TUBB6 MAGEA3 SERPINA1 CPS1 OLFM4 RPS4Y1 COL6A3 FHL1 CD99 MFAP4 FEZ1 WNT5A
TSPAN13 DHRS2 TUBA4A GALNT12 TBC1D9 PMM2 CRISPLD2 FTH1 GAS7 EEF1A2 GNG11 COL6A1 WLS TAX1BP3 DEFB1 TFPI IFITM3 TGFBR3 SLC6A14 GSTT1 CYBA AKR1C2 AKR1B1 SC5D FUCA1
HMG20B FIS1 ABCC3 FGG TADA2A PGD CCN3 MLPH MANSC1 PLK2 CEACAM5 SPINK1 PERP PSD3 GPX1 TMEM255A TIMP1 ADAMTS1 TNFSF13 GMPR FBLN1 MPP1 KLHL41 CD40 IQGAP2
MOXD1 NCK1 ZBTB18 CERK PPP1R3C MGLL MSMO1 PLAGL1 ST6GAL1 PDE4A PRDX2 SULT1A1 CHST15 C1R CHCHD7 TMEM45A STC1 CLIP3 FAXDC2 SEPTIN10 DHCR24 S100A14 CH25H RNF128 SLC6A8
FXYD3 ETFB SETBP1 SGK1 RNPS1 CYP1B1 ADH1B IRS2 CDC34 FXYD5 MMP7 MPC1 COL4A5 LAMC1 CLDN10 CCL2 KRT17 AKAP12 MT1X KIAA0513 ANKRD13C-DT STC2 RPS6KA2 NAT1 MT2A
CDA NPY DEPP1 FOXF2 MAGEA12 QPCT APOD CDH1 TNFRSF10B C14orf132 IFITM2 XPO7 SEC24C ZFP36L2 TLE4 PTPRM SLC4A4 CDKN1A MSRA LPIN2 SLIT2 ABHD3 F13A1 TUBB2A FOXO1
MEOX2 PXDN P2RY14 PFKP BLVRB ZCCHC24 PALLD ANXA11 ATP6AP1 H2BC12 SH3BP4 EMP2 RHBDF1 SEC24A FAS CLSTN1 CD55 GATA3 MME SEMA3B GLS SV2B UGT2B28 SLC2A1 LAMA2
ADRB2 LAMA4 RARRES1 MAEA MYH10 IGF2BP3 SLC67A1 TSC22D1 R3HDM4 MAL GALE REEP1 DZIP1 MMP1 TBC1D31 UBL3 PIK3CD SSR4 SMCHD1 EIF5A PUDP MT1G TMOD1 APOA1 FAM114A1
COL1A1 TIMP3 PDLIM5 ITIH5 DNAJA3 TNNI2 OGN ANAPC13 OGG1 MYOT WDR45 MYOF BCAP31 PMP22 OSBPL3 EGR3 RBM47 SSBP2 CTNND1 NIBAN1 SH3BGRL3 SPSB3 AKR1C1 EPAS1
